Organism: Homo sapiens
Source: Enrichr library Proteomics Drug Atlas 2023
Set type: proteins whose abundance changes after treatment with a compound
Resource: https://www.nature.com/articles/s41587-022-01539-0

Up-regulated or higher (143):
- RPP21 (ribonuclease P subunit p21)
- HDAC5 (histone deacetylase 5)
- DUOX1 (dual oxidase 1)
- HERC6 (HECT and RLD domain containing E3 ubiquitin protein ligase family member 6)
- DCBLD1 (discoidin, CUB and LCCL domain containing 1)
- CHN1 (chimerin 1)
- MAZ (MYC associated zinc finger protein)
- ATP7A (ATPase copper transporting alpha)
- FAM124A (family with sequence similarity 124 member A)
- GNAZ (G protein subunit alpha z)
- ZBTB47 (zinc finger and BTB domain containing 47)
- CCNQ (cyclin Q)
- DCAF16 (DDB1 and CUL4 associated factor 16)
- EFNB2 (ephrin B2)
- MIPOL1 (mirror-image polydactyly 1)
- EHF (ETS homologous factor)
- SLC38A12 (solute carrier family 38 member 12)
- PARP8 (poly(ADP-ribose) polymerase family member 8)
- ZNF594 (zinc finger protein 594)
- CCDC110 (coiled-coil domain containing 110)
- CNNM1 (cyclin and CBS domain divalent metal cation transport mediator 1)
- MTRF1 (mitochondrial translation release factor 1)
- NAIF1 (nuclear apoptosis inducing factor 1)
- APBB1 (amyloid beta precursor protein binding family B member 1)
- ALS2CL (ALS2 C-terminal like)
- SELENOW (selenoprotein W)
- DNAH14 (dynein axonemal heavy chain 14)
- AMMECR1L (AMMECR1 like)
- MEF2D (myocyte enhancer factor 2D)
- CACNA2D2 (calcium voltage-gated channel auxiliary subunit alpha2delta 2)
- SMC1B (structural maintenance of chromosomes 1B)
- ERVK3-1 (endogenous retrovirus group K3 member 1)
- ZDBF2 (zinc finger DBF-type containing 2)
- PPARD (peroxisome proliferator activated receptor delta)
- ZBTB9 (zinc finger and BTB domain containing 9)
- PRMT6 (protein arginine methyltransferase 6)
- CPAP (centrosome assembly and centriole elongation protein)
- TNKS2 (tankyrase 2)
- TMEM134 (transmembrane protein 134)
- CEP63 (centrosomal protein 63)
- SLC35C1 (solute carrier family 35 member C1)
- DENND4B (DENN domain containing 4B)
- POFUT3 (protein O-fucosyltransferase 3)
- RBM23 (RNA binding motif protein 23)
- CD151 (CD151 molecule (Raph blood group))
- ABLIM2 (actin binding LIM protein family member 2)
- CALU (calumenin)
- GTF2A1 (general transcription factor IIA subunit 1)
- UST (uronyl 2-sulfotransferase)
- TMEM231 (transmembrane protein 231)
- METRN (meteorin, glial cell differentiation regulator)
- HMGXB3 (HMG-box containing 3)
- MLLT1 (MLLT1 super elongation complex subunit)
- SLC30A9 (solute carrier family 30 member 9)
- TRIM9 (tripartite motif containing 9)
- DTD2 (D-aminoacyl-tRNA deacylase 2)
- SHROOM1 (shroom family member 1)
- BRF2 (BRF2 general transcription factor IIIB subunit)
- FIZ1 (FLT3 interacting zinc finger 1)
- LCORL (ligand dependent nuclear receptor corepressor like)
- REV3L (REV3 like, DNA directed polymerase zeta catalytic subunit)
- ZNF584 (zinc finger protein 584)
- OPA3 (outer mitochondrial membrane lipid metabolism regulator OPA3)
- NUDT6 (nudix hydrolase 6)
- PREX1 (phosphatidylinositol-3,4,5-trisphosphate dependent Rac exchange factor 1)
- FSTL3 (follistatin like 3)
- CDC14A (cell division cycle 14A)
- MTMR8 (myotubularin related protein 8)
- CGRRF1 (cell growth regulator with ring finger domain 1)
- ATF6 (activating transcription factor 6)
- ZNF496 (zinc finger protein 496)
- CCDC170 (coiled-coil domain containing 170)
- PIP (prolactin induced protein)
- UBL7 (ubiquitin like 7)
- TPK1 (thiamin pyrophosphokinase 1)
- ZNF276 (zinc finger protein 276)
- ZNF551 (zinc finger protein 551)
- GUCD1 (guanylyl cyclase domain containing 1)
- TMEM175 (transmembrane protein 175)
- KLHL18 (kelch like family member 18)
- SMPD1 (sphingomyelin phosphodiesterase 1)
- CRADD (CARD and death domain containing adaptor protein)
- GALNT4 (polypeptide N-acetylgalactosaminyltransferase 4)
- CNPY2 (canopy FGF signaling regulator 2)
- YY1AP1 (YY1 associated protein 1)
- SCD (stearoyl-CoA desaturase)
- UQCR10 (ubiquinol-cytochrome c reductase, complex III subunit X)
- SLC39A8 (solute carrier family 39 member 8)
- ASB13 (ankyrin repeat and SOCS box containing 13)
- MAP2K5 (mitogen-activated protein kinase kinase 5)
- ADM (adrenomedullin)
- IER2 (immediate early response 2)
- KLF4 (KLF transcription factor 4)
- CCDC167 (coiled-coil domain containing 167)
- ZNF410 (zinc finger protein 410)
- TRAPPC2L (trafficking protein particle complex subunit 2L)
- BBS1 (Bardet-Biedl syndrome 1)
- BCLAF3 (BCLAF1 and THRAP3 family member 3)
- TSPYL2 (TSPY like 2)
- DNAL4 (dynein axonemal light chain 4)
- SIMC1 (SUMO interacting motifs containing 1)
- ARHGEF3 (Rho guanine nucleotide exchange factor 3)
- LYST (lysosomal trafficking regulator)
- NRIP1 (nuclear receptor interacting protein 1)
- HERC3 (HECT and RLD domain containing E3 ubiquitin protein ligase 3)
- DPY19L2 (dpy-19 like 2)
- CILP2 (cartilage intermediate layer protein 2)
- DMWD (DM1 locus, WD repeat containing)
- AZGP1 (alpha-2-glycoprotein 1, zinc-binding)
- CCHCR1 (coiled-coil alpha-helical rod protein 1)
- AP1AR (adaptor related protein complex 1 associated regulatory protein)
- RTN4R (reticulon 4 receptor)
- ETS1 (ETS proto-oncogene 1, transcription factor)
- ZBED6 (zinc finger BED-type containing 6)
- DOCK3 (dedicator of cytokinesis 3)
- NAP1L1 (nucleosome assembly protein 1 like 1)
- CDK10 (cyclin dependent kinase 10)
- KDM4D (lysine demethylase 4D)
- LRRC49 (leucine rich repeat containing 49)
- KIF1B (kinesin family member 1B)
- MYOM3 (myomesin 3)
- RPLP1 (ribosomal protein lateral stalk subunit P1)
- ERMARD (ER membrane associated RNA degradation)
- USP38 (ubiquitin specific peptidase 38)
- COX18 (cytochrome c oxidase assembly factor COX18)
- ABHD18 (abhydrolase domain containing 18)
- SERF2 (small EDRK-rich factor 2)
- P3H2 (prolyl 3-hydroxylase 2)
- SLC3A2 (solute carrier family 3 member 2)
- SLC39A4 (solute carrier family 39 member 4)
- MKNK2 (MAPK interacting serine/threonine kinase 2)
- CTDSP1 (CTD small phosphatase 1)
- SUSD1 (sushi domain containing 1)
- ANKLE1 (ankyrin repeat and LEM domain containing 1)
- FAT3 (FAT atypical cadherin 3)
- FBXO44 (F-box protein 44)
- LRRK1 (leucine rich repeat kinase 1)
- FKRP (fukutin related protein)
- TANC2 (tetratricopeptide repeat, ankyrin repeat and coiled-coil containing 2)
- BTG3 (BTG anti-proliferation factor 3)
- PPFIBP1 (PPFIB scaffold protein 1)
- AMOTL1 (angiomotin like 1)
- NRP1 (neuropilin 1)

Down-regulated or lower (148):
- IER3IP1 (immediate early response 3 interacting protein 1)
- MTSS2 (MTSS I-BAR domain containing 2)
- ALKBH5 (alkB homolog 5, RNA demethylase)
- MRPL33 (mitochondrial ribosomal protein L33)
- MT2A (metallothionein 2A)
- SH3YL1 (SH3 and SYLF domain containing 1)
- RETREG1 (reticulophagy regulator 1)
- HMGB2 (high mobility group box 2)
- APLP1 (amyloid beta precursor like protein 1)
- CPN1 (carboxypeptidase N subunit 1)
- RASSF5 (Ras association domain family member 5)
- KMT2C (lysine methyltransferase 2C)
- SPNS1 (SPNS lysolipid transporter 1, lysophospholipid)
- ZNF275 (zinc finger protein 275)
- RPL36A (ribosomal protein L36a)
- HMGB3 (high mobility group box 3)
- ASB7 (ankyrin repeat and SOCS box containing 7)
- SET (SET nuclear proto-oncogene)
- STMN2 (stathmin 2)
- TSPAN31 (tetraspanin 31)
- NRBP2 (nuclear receptor binding protein 2)
- TCEA2 (transcription elongation factor A2)
- ERICH5 (glutamate rich 5)
- FAM133A (family with sequence similarity 133 member A)
- AKIRIN2 (akirin 2)
- PHACTR2 (phosphatase and actin regulator 2)
- NUDT14 (nudix hydrolase 14)
- RPS15 (ribosomal protein S15)
- FMNL1 (formin like 1)
- DAP (death associated protein)
- CROCC2 (ciliary rootlet coiled-coil, rootletin family member 2)
- CFAP36 (cilia and flagella associated protein 36)
- PARP16 (poly(ADP-ribose) polymerase family member 16)
- MEST (mesoderm specific transcript)
- ZNF142 (zinc finger protein 142)
- ZNF814 (zinc finger protein 814)
- KPTN (kaptin, actin binding protein)
- NOP10 (NOP10 ribonucleoprotein)
- YAE1 (YAE1 maturation factor of ABCE1)
- PLCB4 (phospholipase C beta 4)
- PDRG1 (p53 and DNA damage regulated 1)
- SPPL2A (signal peptide peptidase like 2A)
- TRMO (tRNA methyltransferase O)
- RETREG3 (reticulophagy regulator family member 3)
- TIPE1 (TNF alpha induced protein 8 like 1)
- ALKBH2 (alkB homolog 2, alpha-ketoglutarate dependent dioxygenase)
- ADAT2 (adenosine deaminase tRNA specific 2)
- JPT1 (Jupiter microtubule associated homolog 1)
- SAXO6 (stabilizer of axonemal microtubules 6)
- COMMD5 (COMM domain containing 5)
- LMLN (leishmanolysin like peptidase)
- ZNF91 (zinc finger protein 91)
- DHRS13 (dehydrogenase/reductase 13)
- ZNF227 (zinc finger protein 227)
- COBL (cordon-bleu WH2 repeat protein)
- HSPA8 (heat shock protein family A (Hsp70) member 8)
- XBP1 (X-box binding protein 1)
- LANCL3 (LanC like family member 3)
- TFAP4 (transcription factor AP-4)
- CKM (creatine kinase, M-type)
- NDUFS6 (NADH:ubiquinone oxidoreductase subunit S6)
- GALNS (galactosamine (N-acetyl)-6-sulfatase)
- CCDC117 (coiled-coil domain containing 117)
- CEMIP (cell migration inducing hyaluronidase 1)
- DNAH2 (dynein axonemal heavy chain 2)
- STK40 (serine/threonine kinase 40)
- CBFA2T2 (CBFA2/RUNX1 partner transcriptional co-repressor 2)
- TINAGL1 (tubulointerstitial nephritis antigen like 1)
- SCD5 (stearoyl-CoA desaturase 5)
- ZSWIM6 (zinc finger SWIM-type containing 6)
- RABEP2 (rabaptin, RAB GTPase binding effector protein 2)
- CRPPA (CDP-L-ribitol pyrophosphorylase A)
- TSPAN3 (tetraspanin 3)
- GREB1 (growth regulating estrogen receptor binding 1)
- NDFIP1 (Nedd4 family interacting protein 1)
- PXDN (peroxidasin)
- GCH1 (GTP cyclohydrolase 1)
- ENO1 (enolase 1)
- ZBTB2 (zinc finger and BTB domain containing 2)
- ATP5IF1 (ATP synthase inhibitory factor subunit 1)
- PLEKHJ1 (pleckstrin homology domain containing J1)
- FSIP2 (fibrous sheath interacting protein 2)
- B2M (beta-2-microglobulin)
- FAM171B (family with sequence similarity 171 member B)
- ZNF100 (zinc finger protein 100)
- MYBPC1 (myosin binding protein C1)
- UCK1 (uridine-cytidine kinase 1)
- ZDHHC12 (zDHHC palmitoyltransferase 12)
- POLR1D (RNA polymerase I and III subunit D)
- AVEN (apoptosis and caspase activation inhibitor)
- UCHL5 (ubiquitin C-terminal hydrolase L5)
- SLC7A2 (solute carrier family 7 member 2)
- ENY2 (ENY2 transcription and export complex 2 subunit)
- TGFB1I1 (transforming growth factor beta 1 induced transcript 1)
- VEZT (vezatin, adherens junctions transmembrane protein)
- DPY30 (dpy-30 histone methyltransferase complex regulatory subunit)
- CCDC9B (coiled-coil domain containing 9B)
- ATXN7L3B (ataxin 7 like 3B)
- MT1X (metallothionein 1X)
- MINDY2 (MINDY lysine 48 deubiquitinase 2)
- TUB (TUB bipartite transcription factor)
- ZNF367 (zinc finger protein 367)
- KLHL23 (kelch like family member 23)
- TTYH3 (tweety family member 3)
- ARHGEF4 (Rho guanine nucleotide exchange factor 4)
- TANGO2 (transport and golgi organization 2 homolog)
- FKBP1A (FKBP prolyl isomerase 1A)
- PTMS (parathymosin)
- PLEKHA3 (pleckstrin homology domain containing A3)
- ARL6IP1 (ARL6 interacting reticulophagy regulator 1)
- CALD1 (caldesmon 1)
- ICAM1 (intercellular adhesion molecule 1)
- DUSP7 (dual specificity phosphatase 7)
- LZIC (leucine zipper and CTNNBIP1 domain containing)
- PIGL (phosphatidylinositol glycan anchor biosynthesis class L)
- LTN1 (listerin E3 ubiquitin protein ligase 1)
- TET3 (tet methylcytosine dioxygenase 3)
- KIAA1586 (KIAA1586)
- FBLIM1 (filamin binding LIM protein 1)
- NEBL (nebulette)
- EPHA5 (EPH receptor A5)
- RAB27A (RAB27A, member RAS oncogene family)
- RPL26 (ribosomal protein L26)
- RAMAC (RNA guanine-7 methyltransferase activating subunit)
- FRS2 (fibroblast growth factor receptor substrate 2)
- VCPKMT (valosin containing protein lysine methyltransferase)
- CCNG1 (cyclin G1)
- ZSWIM7 (zinc finger SWIM-type containing 7)
- SFN (stratifin)
- SPATA2 (spermatogenesis associated 2)
- ABHD2 (abhydrolase domain containing 2, acylglycerol lipase)
- SCG2 (secretogranin II)
- FURIN (furin, paired basic amino acid cleaving enzyme)
- SEPTIN11 (septin 11)
- EPB41L1 (erythrocyte membrane protein band 4.1 like 1)
- ETNK2 (ethanolamine kinase 2)
- PUM1 (pumilio RNA binding family member 1)
- ITPKB (inositol-trisphosphate 3-kinase B)
- RNASET2 (ribonuclease T2)
- ONECUT3 (one cut homeobox 3)
- CCDC102A (coiled-coil domain containing 102A)
- ATPSCKMT (ATP synthase c subunit lysine N-methyltransferase)
- IGFN1 (immunoglobulin like and fibronectin type III domain containing 1)
- MTFR2 (mitochondrial fission regulator 2)
- CELSR2 (cadherin EGF LAG seven-pass G-type receptor 2)
- KLHDC10 (kelch domain containing 10)
- DDX60L (DExD/H-box 60 like)
- PSME1 (proteasome activator subunit 1)

Gene set: STK772817
